Organism: Homo sapiens
Source: Harmonizome dataset NIBR DRUG-seq U2OS MoA Box Gene Expression Profiles
Set type: drug perturbation
Association: gene-drug perturbation associations by differential expression of gene following drug perturbation
Measurement: gene expression by RNA-seq

Increased expression (11):
- RPL12 (ribosomal protein L12)
- APRT (adenine phosphoribosyltransferase)
- NBEAL1 (neurobeachin like 1)
- NDUFB7 (NADH:ubiquinone oxidoreductase subunit B7)
- HSPB1 (heat shock protein family B (small) member 1)
- BLVRB (biliverdin reductase B)
- LGALS1 (galectin 1)
- TUBB4B (tubulin beta 4B class IVb)
- COX5B (cytochrome c oxidase subunit 5B)
- S100A9 (S100 calcium binding protein A9)
- UBB (ubiquitin B)

Decreased expression (2):
RPP30 SETD5

Gene set: BB-33-HC27_0.1uM
Dose=0.1uM, 2-cyano-4-(2-hydroxyethoxy)-N-methyl-6-(spiro[3.5]nonan-7-ylmethylamino)pyrimidine-5-carboxamide, Cathepsin S Inhibitors targeting CTSS (Novartis, 25030810)
Link: https://pubchem.ncbi.nlm.nih.gov/compound/25030810
